Set: ethanol mus musculus gds3703 chdir
Species: Mus musculus
Database: Enrichr library Drug Perturbations from GEO 2014
Study: GDS3703
Set type: genes differentially expressed after treatment with a drug or compound
Resource: http://www.ncbi.nlm.nih.gov/geo/

Up-regulated or higher (221):
5031415H12Rik, Wdr13, Cd74, D4Ertd681e, Ptprd, Pxylp1, ILMN_1227179, Nptx1, Gnai1, ILMN_2419364, Hs3st2, Mapk11, Arpp21, Ifna13, Fgd3, Stac2, ILMN_2702857, ILMN_1216809, Ttr, Dnm1, Dbpht2, Pde1a, Sstr2, Slc40a1, Tafa1,
Dusp14, ILMN_2515081, Stmn1, Raph1, ILMN_1256633, Utrn, Crhbp, Ddx3x, Ipcef1, Il12a, Coro1a, Gm16495, Raly, Sel1l3, Gpd2, Aqp1, Tnnc1, Arhgap15, Folr1, Gabrg2, Olfm1, ILMN_1225211, ILMN_1239103, Vmn2r-ps60, Ncald,
Phactr3, Hcar2, Igfn1, C2cd4a, Ranbp3l, Igfbp2, Trappc6b, Otx1, Psmc1, ILMN_2655559, ILMN_1224376, Khdrbs3, Gatad2b, AK038304, Cpne9, St8sia5, Slc30a3, Cspg5, Cort, Rspo2, ILMN_1224842, 9030205G03Rik, Septin3, ILMN_2422014, ILMN_1226910,
Egfl7, Cmtm7, Ptpra, Neurod2, Gh, ILMN_1213443, Slc8a2, ILMN_2707217, Osr1, Psd, ILMN_2668334, Ca10, Nrn1, Slc17a7, Ccl21b, Pgm2l1, Cck, Cnih3, Wnt9a, 2900040C04Rik, Scube1, ILMN_2633179, ILMN_1218686, ILMN_2688681, H2ac12,
Prmt5, Tmem178, P2ry13, Kcnj4, ILMN_1251579, ILMN_2636004, Fhod3, Klf6, Enpp2, ILMN_2735221, Pamr1, 3110037B15Rik, ILMN_2704562, Satb1, Akap9, Wfdc2, Hhex, Stard8, Bccip, Trbv13-2, Fezf2, S100a5, Dlgap1, ILMN_1250887, ILMN_1243667,
Gca, B230308P20Rik, Vegfa, ILMN_1227145, Ifitm1, Nfix, Hebp1, Nr4a2, Gpm6b, Tuba3a, Kl, ILMN_1235388, Stx1a, Ccl21a, Ecrg4, Zfp106, Map2, Ntng2, Npcd, Foxc2, AK052127, 2900012M01Rik, Scamp5, Lgals1, Apcdd1,
Nfib, Usp36, Mef2a, Tbr1, Mef2c, Rtn4, Plgrkt, Necab3, Catsperz, Nrcam, D230040N21Rik, Vapb, mt-Nd4l, Cldn5, Kcnh1, Rasgef1b, Cryba2, Rtn4r, AK029558, Prss12, Sidt1, Zfp36l1, Cxcl12, ILMN_2744657, Nwd2,
Adgrl1, ILMN_1236603, ILMN_1216433, Grm2, Dkkl1, E430013K19RIK, Igfbp6, Insyn1, Map1a, Wdr86, ILMN_2538152, H2ac15, Vxn, Adcyap1, Rprm, Omp, Medag, Kcnh7, ILMN_1260538, ILMN_1256257, Ccl12, Hspb3, Eif4a1, 9530086O07Rik, Calml4,
Ext2, ILMN_1216568, Elavl4, Cckbr, 4931402H11Rik, Or2a54, Nfic, 9630002A11Rik, Bhlhe22, ILMN_1243372, Sorbs2, Fbxw7, Ints3, Thbd, Abi3, Stk32c, Ccdc190, Pigt, Foxg1, Hes5, Slc39a10

Down-regulated or lower (113):
- 2900002J02Rik (RIKEN cDNA 2900002J02 gene)
- 2900072G11Rik (RIKEN cDNA 2900072G11 gene)
- 9030204H09Rik (RIKEN cDNA 9030204H09 gene)
- 9430087C24Rik (RIKEN cDNA 9430087C24 gene)
- Acer2 (alkaline ceramidase 2)
- Actb (actin, beta)
- Ada (adenosine deaminase)
- Adipor2 (adiponectin receptor 2)
- Aff1 (AF4/FMR2 family, member 1)
- AK027988
- AK052952
- AK081094
- Angptl4 (angiopoietin-like 4)
- Arhgap17 (Rho GTPase activating protein 17)
- Arrdc2 (arrestin domain containing 2)
- Arrdc3 (arrestin domain containing 3)
- B3galt5 (UDP-Gal:betaGlcNAc beta 1,3-galactosyltransferase, polypeptide 5)
- C1ql2 (complement component 1, q subcomponent-like 2)
- Calb2 (calbindin 2)
- Castor1 (cytosolic arginine sensor for mTORC1 subunit 1)
- Cavin2 (caveolae associated 2)
- Cdkn1a (cyclin dependent kinase inhibitor 1A)
- Cers6 (ceramide synthase 6)
- Chpt1 (choline phosphotransferase 1)
- Cldn1 (claudin 1)
- Csrnp1 (cysteine-serine-rich nuclear protein 1)
- Cul3 (cullin 3)
- Dclre1b (DNA cross-link repair 1B)
- Ddit4 (DNA-damage-inducible transcript 4)
- Depp1 (DEPP1 autophagy regulator)
- Dnlz (DNL-type zinc finger)
- Dock9 (dedicator of cytokinesis 9)
- Dpp6 (dipeptidylpeptidase 6)
- Dusp1 (dual specificity phosphatase 1)
- Dusp12 (dual specificity phosphatase 12)
- Erdr1x (erythroid differentiation regulator 1 x)
- Errfi1 (ERBB receptor feedback inhibitor 1)
- Etnppl (ethanolamine phosphate phospholyase)
- Fam78a (family with sequence similarity 78, member A)
- Fas (Fas cell surface death receptor)
- Fkbp5 (FK506 binding protein 5)
- Fos (Fos proto-oncogene, AP-1 transcription factor subunit)
- Gadd45g (growth arrest and DNA-damage-inducible 45 gamma)
- Gal (galanin and GMAP prepropeptide)
- Galnt15 (polypeptide N-acetylgalactosaminyltransferase 15)
- Gch1 (GTP cyclohydrolase 1)
- Gcnt2 (glucosaminyl (N-acetyl) transferase 2)
- Gm9895 (predicted gene 9895)
- Hddc3 (HD domain containing 3)
- Hif3a (hypoxia inducible factor 3, alpha subunit)
- Igsf1 (immunoglobulin superfamily, member 1)
- ILMN_1215042
- ILMN_1234929
- ILMN_1240671
- ILMN_1241574
- ILMN_1245384
- ILMN_1255447
- ILMN_2743780
- Ippk (inositol 1,3,4,5,6-pentakisphosphate 2-kinase)
- Itgad (integrin, alpha D)
- Kcna5 (potassium voltage-gated channel, shaker-related subfamily, member 5)
- Klf15 (Kruppel-like transcription factor 15)
- Klf2 (Kruppel-like transcription factor 2 (lung))
- Map3k6 (mitogen-activated protein kinase kinase kinase 6)
- Mob3a (MOB kinase activator 3A)
- Mtmr4 (myotubularin related protein 4)
- Mycl (Mycl proto-oncogene, bHLH transcription factor)
- N4bp2 (NEDD4 binding protein 2)
- Nap1l5 (nucleosome assembly protein 1-like 5)
- Nedd9 (neural precursor cell expressed, developmentally down-regulated gene 9)
- Nfkbia (nuclear factor of kappa light polypeptide gene enhancer in B cells inhibitor, alpha)
- Nostrin (nitric oxide synthase trafficker)
- Nr4a3 (nuclear receptor subfamily 4, group A, member 3)
- Sf1 (splicing factor 1)
- Nt5e (5' nucleotidase, ecto)
- Pcdhgc3 (protocadherin gamma subfamily C, 3)
- Pdk4 (pyruvate dehydrogenase kinase, isoenzyme 4)
- Pim3 (Pim3, proto-oncogene, serine/threonine kinase)
- Pisd-ps3 (phosphatidylserine decarboxylase, pseudogene 3)
- Pkp2 (plakophilin 2)
- Plat (plasminogen activator, tissue)
- Plekha1 (pleckstrin homology domain containing A1)
- Plekhf1 (pleckstrin homology and FYVE domain containing 1)
- Plin4 (perilipin 4)
- Pnpla2 (patatin-like phospholipase domain containing 2)
- Polr3e (polymerase (RNA) III (DNA directed) polypeptide E)
- Rasd1 (RAS, dexamethasone-induced 1)
- Rerg (RAS-like, estrogen-regulated, growth-inhibitor)
- Rhou (ras homolog family member U)
- Rn28s1 (28S ribosomal RNA)
- Scrt2 (scratch family zinc finger 2)
- Sh3bp2 (SH3-domain binding protein 2)
- Slc16a9 (solute carrier family 16 (monocarboxylic acid transporters), member 9)
- Slc2a1 (solute carrier family 2 (facilitated glucose transporter), member 1)
- Slc6a1 (solute carrier family 6 (neurotransmitter transporter, GABA), member 1)
- Xdh (xanthine dehydrogenase)
- Sox8 (SRY (sex determining region Y)-box 8)
- Spata13 (spermatogenesis associated 13)
- Spink8 (serine peptidase inhibitor, Kazal type 8)
- Spsb1 (splA/ryanodine receptor domain and SOCS box containing 1)
- Stard13 (StAR related lipid transfer domain containing 13)
- Sult1a1 (sulfotransferase family 1A, phenol-preferring, member 1)
- Tekt4 (tektin 4)
- Tob2 (transducer of ERBB2, 2)
- Trp53inp1 (transformation related protein 53 inducible nuclear protein 1)
- Tsc22d3 (TSC22 domain family, member 3)
- Tsr3 (TSR3 20S rRNA accumulation)
- Txnip (thioredoxin interacting protein)
- Ucp2 (uncoupling protein 2 (mitochondrial, proton carrier))
- Wnk4 (WNK lysine deficient protein kinase 4)
- Zdhhc20 (zinc finger, DHHC domain containing 20)
- Zfp189 (zinc finger protein 189)
- Zfp472 (zinc finger protein 472)
